anisomycin-1304
Homo sapiens, Harmonizome dataset CMAP Signatures of Differentially Expressed Genes for Small Molecules

Set type: small molecule perturbation
Association: gene-small molecule associations by differential expression of gene following small molecule perturbation
Measurement: gene expression by microarray

Increased expression (100):
EPHA4, TFPI2, TIPARP, ARID5B, PHLDA1, PTGS2, GK, LINS1, CCL20, ARL4C, ZBTB10, DNAH17, RHOB, PDE4B, TEX14, H3C10, ETNK1, IL1A, HCAR3, PPP1R15A, HBEGF, ZNF222, THBS1, BIRC3, FILIP1L,
INHBA, NCOA3, DUSP1, MCL1, H2AC6, ATF7IP, H2BC10, PNOC, KYNU, ARK2N, IL19, CREM, ATF3, OSM, CXCL2, SGK1, NR4A3, FNDC3A, EGR1, MCTP2, CD83, STK17B, DUSP2, H2BC12L, AREG,
LIF, ATP2C1, PRDM1, GEM, H2BC9, SQSTM1, SERPINB2, IL24, H2BC6, FCAR, EGR3, UBAP1, FOSB, SAT1, UBE2H, H1-2, H2BC11, PPARG, PPIF, FOS, SPRY1, BMP6, DUSP8, KLF6, H1-4,
H2BC5, H2AC11, BTG2, HRH1, H2BC21, KMO, NR4A1, DUSP10, NR4A2, H2BC4, CCL4, IER3, IL1B, OLR1, H4C8, H2BC8, JUN, H2AC8, EGR2, NAMPT, G0S2, TNFAIP6, GABARAPL1, GPR183, ZFP36

Decreased expression (100):
- CERK (ceramide kinase)
- PAXIP1 (PAX interacting protein 1)
- ZNF395 (zinc finger protein 395)
- LOC202181
- RGS16 (regulator of G protein signaling 16)
- APEX1 (apurinic/apyrimidinic endodeoxyribonuclease 1)
- TNS3 (tensin 3)
- PAGR1 (PAXIP1 associated glutamate rich protein 1)
- PRDM13 (PR/SET domain 13)
- LTB (lymphotoxin beta)
- LMNB1 (lamin B1)
- SAC3D1 (SAC3 domain containing 1)
- SH2D3C (SH2 domain containing 3C)
- CEBPA (CCAAT enhancer binding protein alpha)
- BDH1 (3-hydroxybutyrate dehydrogenase 1)
- IDH1 (isocitrate dehydrogenase (NADP(+)) 1)
- SPECC1L (sperm antigen with calponin homology and coiled-coil domains 1 like)
- DPYSL2 (dihydropyrimidinase like 2)
- CEBPE (CCAAT enhancer binding protein epsilon)
- IMPA2 (inositol monophosphatase 2)
- DEAF1 (DEAF1 transcription factor)
- DHCR24 (24-dehydrocholesterol reductase)
- CCL2 (C-C motif chemokine ligand 2)
- TENT5A (terminal nucleotidyltransferase 5A)
- VAT1 (vesicle amine transport 1)
- ADCY7 (adenylate cyclase 7)
- IL17RA (interleukin 17 receptor A)
- KLF11 (KLF transcription factor 11)
- CCNE1 (cyclin E1)
- FEN1 (flap structure-specific endonuclease 1)
- GSE1 (Gse1 coiled-coil protein)
- POP1 (POP1 ribonuclease P/MRP subunit)
- UBL4A (ubiquitin like 4A)
- HERC5 (HECT and RLD domain containing E3 ubiquitin protein ligase 5)
- VOPP1 (VOPP1 WW domain binding protein)
- MOCOS (molybdenum cofactor sulfurase)
- RHOF (ras homolog family member F, filopodia associated)
- CHAC1 (ChaC glutathione specific gamma-glutamylcyclotransferase 1)
- RBM38 (RNA binding motif protein 38)
- PSRC1 (proline and serine rich coiled-coil 1)
- KBTBD11 (kelch repeat and BTB domain containing 11)
- GFI1 (growth factor independent 1 transcriptional repressor)
- VSIG4 (V-set and immunoglobulin domain containing 4)
- C1orf216 (chromosome 1 open reading frame 216)
- MYC (MYC proto-oncogene, bHLH transcription factor)
- HILPDA (hypoxia inducible lipid droplet associated)
- E2F8 (E2F transcription factor 8)
- FOXM1 (forkhead box M1)
- PRKCD (protein kinase C delta)
- SOBP (sine oculis binding protein homolog)
- PBX3 (PBX homeobox 3)
- KIFC1 (kinesin family member C1)
- PLCXD1 (phosphatidylinositol specific phospholipase C X domain containing 1)
- DIXDC1 (DIX domain containing 1)
- RAD54L (RAD54 like)
- TSPAN14 (tetraspanin 14)
- FHOD1 (formin homology 2 domain containing 1)
- EIF4EBP1 (eukaryotic translation initiation factor 4E binding protein 1)
- BRD3 (bromodomain containing 3)
- SAMHD1 (SAM and HD domain containing deoxynucleoside triphosphate triphosphohydrolase 1)
- NT5DC2 (5'-nucleotidase domain containing 2)
- CDT1 (chromatin licensing and DNA replication factor 1)
- AGPAT5 (1-acylglycerol-3-phosphate O-acyltransferase 5)
- TACC3 (transforming acidic coiled-coil containing protein 3)
- KIAA0930 (KIAA0930)
- GRAMD4 (GRAM domain containing 4)
- XBP1 (X-box binding protein 1)
- RGS19 (regulator of G protein signaling 19)
- SEMA4D (semaphorin 4D)
- S100PBP (S100P binding protein)
- RSAD1 (radical S-adenosyl methionine domain containing 1)
- OXSM (3-oxoacyl-ACP synthase, mitochondrial)
- CHST12 (carbohydrate sulfotransferase 12)
- UBAC1 (UBA domain containing 1)
- CST3 (cystatin C)
- MCMBP (minichromosome maintenance complex binding protein)
- CCNE2 (cyclin E2)
- NFE2 (nuclear factor, erythroid 2)
- MS4A6A (membrane spanning 4-domains A6A)
- GPD1L (glycerol-3-phosphate dehydrogenase 1 like)
- CD9 (CD9 molecule)
- THAP11 (THAP domain containing 11)
- TCFL5 (transcription factor like 5)
- MFHAS1 (multifunctional ROCO family signaling regulator 1)
- SASH3 (SAM and SH3 domain containing 3)
- SORL1 (sortilin related receptor 1)
- INAVA (innate immunity activator)
- CALHM2 (calcium homeostasis modulator family member 2)
- AARS1 (alanyl-tRNA synthetase 1)
- KIF21B (kinesin family member 21B)
- RPS6KA1 (ribosomal protein S6 kinase A1)
- CSK (C-terminal Src kinase)
- NACC2 (NACC family member 2)
- ST3GAL1 (ST3 beta-galactoside alpha-2,3-sialyltransferase 1)
- SLC25A15 (solute carrier family 25 member 15)
- SLA (Src like adaptor)
- WT1-AS (WT1 antisense RNA)
- MCM3AP-AS1 (MCM3AP antisense RNA 1)
- ABHD18 (abhydrolase domain containing 18)
- SYNE3 (spectrin repeat containing nuclear envelope family member 3)
